Gene list: epitiostanol-4204
Species: Homo sapiens
Database: Harmonizome dataset CMAP Signatures of Differentially Expressed Genes for Small Molecules
Set type: small molecule perturbation
Association: gene-small molecule associations by differential expression of gene following small molecule perturbation
Measurement: gene expression by microarray

Increased expression (100):
- CTNS (cystinosin, lysosomal cystine transporter)
- RAB6A (RAB6A, member RAS oncogene family)
- SLC5A5 (solute carrier family 5 member 5)
- SULT4A1 (sulfotransferase family 4A member 1)
- MCF2L (MCF.2 cell line derived transforming sequence like)
- JHY (junctional cadherin complex regulator)
- AP4E1 (adaptor related protein complex 4 subunit epsilon 1)
- HLA-DOA (major histocompatibility complex, class II, DO alpha)
- GK3 (glycerol kinase 3)
- SOS2 (SOS Ras/Rho guanine nucleotide exchange factor 2)
- PPARD (peroxisome proliferator activated receptor delta)
- UTP14A (UTP14A small subunit processome component)
- STON1 (stonin 1)
- DOC2A (double C2 domain alpha)
- SEZ6L (seizure related 6 homolog like)
- HOXC5 (homeobox C5)
- MX2 (MX dynamin like GTPase 2)
- DBNDD1 (dysbindin domain containing 1)
- PTHLH (parathyroid hormone like hormone)
- PALMD (palmdelphin)
- GATM (glycine amidinotransferase)
- ZBTB20 (zinc finger and BTB domain containing 20)
- HDAC6 (histone deacetylase 6)
- FLVCR2 (FLVCR choline and putative heme transporter 2)
- OSBPL10 (oxysterol binding protein like 10)
- CTSK (cathepsin K)
- TRIM29 (tripartite motif containing 29)
- CCDC121 (coiled-coil domain containing 121)
- HFE (homeostatic iron regulator)
- OR10H1 (olfactory receptor family 10 subfamily H member 1)
- FLT1 (fms related receptor tyrosine kinase 1)
- SLC14A1 (solute carrier family 14 member 1 (Kidd blood group))
- MSTN (myostatin)
- SSTR4 (somatostatin receptor 4)
- MLLT3 (MLLT3 super elongation complex subunit)
- PTH2R (parathyroid hormone 2 receptor)
- RXRB (retinoid X receptor beta)
- ALDH3B1 (aldehyde dehydrogenase 3 family member B1)
- SERPINB9 (serpin family B member 9)
- DOK4 (docking protein 4)
- KCNJ3 (potassium inwardly rectifying channel subfamily J member 3)
- SULF1 (sulfatase 1)
- OAS1 (2'-5'-oligoadenylate synthetase 1)
- PRB4 (proline rich protein BstNI subfamily 4)
- FBXL8 (F-box and leucine rich repeat protein 8)
- ARVCF (ARVCF delta catenin family member)
- PDLIM5 (PDZ and LIM domain 5)
- IGLL1 (immunoglobulin lambda like polypeptide 1)
- OAS2 (2'-5'-oligoadenylate synthetase 2)
- IFI44L (interferon induced protein 44 like)
- IRS4 (insulin receptor substrate 4)
- SCARB1 (scavenger receptor class B member 1)
- MX1 (MX dynamin like GTPase 1)
- H2AC16 (H2A clustered histone 16)
- SRSF1 (serine and arginine rich splicing factor 1)
- STAT1 (signal transducer and activator of transcription 1)
- UCP1 (uncoupling protein 1)
- AP2A2 (adaptor related protein complex 2 subunit alpha 2)
- KRT10 (keratin 10)
- ERAP1 (endoplasmic reticulum aminopeptidase 1)
- IFI44 (interferon induced protein 44)
- LOX (lysyl oxidase)
- SMAD4 (SMAD family member 4)
- ZNF695 (zinc finger protein 695)
- PLAAT4 (phospholipase A and acyltransferase 4)
- RET (ret proto-oncogene)
- PREX2 (phosphatidylinositol-3,4,5-trisphosphate dependent Rac exchange factor 2)
- IFITM1 (interferon induced transmembrane protein 1)
- IL18R1 (interleukin 18 receptor 1)
- FGB (fibrinogen beta chain)
- MYL10 (myosin light chain 10)
- FRZB (frizzled related protein)
- HERC6 (HECT and RLD domain containing E3 ubiquitin protein ligase family member 6)
- BAGE (B melanoma antigen)
- IFI6 (interferon alpha inducible protein 6)
- APC (APC regulator of Wnt signaling pathway)
- RAB36 (RAB36, member RAS oncogene family)
- PDGFRA (platelet derived growth factor receptor alpha)
- LARGE1 (LARGE xylosyl- and glucuronyltransferase 1)
- ZNF492 (zinc finger protein 492)
- CTC1 (CST telomere replication complex component 1)
- RPRD1A (regulation of nuclear pre-mRNA domain containing 1A)
- WFDC2 (WAP four-disulfide core domain 2)
- LINC00216 (long independently transcribed non-coding RNA 216)
- PTPRJ (protein tyrosine phosphatase receptor type J)
- CA5B (carbonic anhydrase 5B)
- KMT2A (lysine methyltransferase 2A)
- ATG10 (autophagy related 10)
- TRPM1 (transient receptor potential cation channel subfamily M member 1)
- SCNN1A (sodium channel epithelial 1 subunit alpha)
- SLC22A14 (solute carrier family 22 member 14)
- AHNAK (AHNAK nucleoprotein)
- GAS7 (growth arrest specific 7)
- FOLH1 (folate hydrolase 1)
- GGA3 (golgi associated, gamma adaptin ear containing, ARF binding protein 3)
- RNASE4 (ribonuclease A family member 4)
- GPR15 (G protein-coupled receptor 15)
- HLA-DMB (major histocompatibility complex, class II, DM beta)
- PCDHA5 (protocadherin alpha 5)
- ERCC5 (ERCC excision repair 5, endonuclease)

Decreased expression (97):
ABL2, ACE, ALPK1, AMBRA1, ANKRD2, ARHGAP22, ARHGEF26, AXIN1, C22orf46P, C8A, CAPN15, CASP5, CBLIF, CBX8, CCDC85C, CCNJL, CD70, CDC42EP1, CEMP1, CLTCL1, CNN1, CORO1A, CORT, CPSF7, CXCL3,
DSPP, EBF2, ELP6, ERN2, FBXO2, FGF23, FLJ21369, FRMPD1, FSD1, H2BC15, HOXA6, IL1RAPL2, IL6, ITGB7, KANSL3, KHDRBS2, KRT20, KRT86, KRT8P12, LIME1, LOC100127972, LOC157562, LRRK1, LY6D, MAST3,
MB, MFGE8, MGP, MRAS, MRNIP, MRPL41, MTSS2, MYO1F, MYOZ3, NAA80, NACA2, NBEAL2, NSUN6, NT5M, ONECUT2, OR2F1, PAX9, PLD3, PPDPF, PRB3, PTGS2, RAB3A, RAP1GAP2, RAPGEFL1, RELB,
RNF2, SCARA3, SLC75A1, SOX21, SPATA1, SSBP3, TAB1, TESPA1, TLN1, TMPRSS4, TRAF2, TRMT9B, TTLL1, TUBA3C, UAP1L1, VGLL3, XAB2, ZC3H3, ZNF222, ZNF408, ZNF749, ZNF862
